# CAT8 experiment 224

Organism: Homo sapiens
Source: LncRNA2Target, expression changes after lncRNA knockdown or overexpression

Genes that go up (65):
ABRA ACTBP7 ADAM33 ADRA1D ARHGEF3-AS1 ATG12P2 B3GALNT1P1 CD247 CFAP206 CRIPTOP5 CSNK1G2P1 DIRC3 DPYD-AS1 DRC7 FXYD2 GPR52 HAAO HMGN1P15 HNRNPA1P62 HNRNPCL1 ITGB6 KBTBD11-OT1 KCTD12 LINC00649 LINC00691
LINC01360 LINC02133 LMO3 MACROD2-IT1 MIR148B MLC1 NPM1P31 NPY ODF2-AS1 OR2V1 PDE4DIP PPIAL4A PPIAL4G PSMC1P9 RAG2 RASSF8-AS1 RN7SL330P RN7SL375P RN7SL390P RN7SL8P RNU5E-10P RNU6-1305P RPL34P1 RPL35AP35 RPS12P5
RPS27AP19 RPS3AP24 SETP2 SGCA SIGLEC8 SLC22A31 SLC25A5P8 SLC44A5 TBATA TMSB15B TRIM9 UBE2V2P3 UGT1A6 YTHDF2P1 ZSCAN5B

Genes that go down (461):
OR2F2, KSR1P1, SSX5, POTEA, ADGRB3, ATP6V1G1P2, ANKRD34B, DNTT, RNU6-589P, RNU7-81P, ATP12A, ZNF385D, MIR591, NPIPB7, RNU6-29P, TRIM75, TSSK1A, SOX30, RNU6-251P, KRT17P5, PRELID3BP7, LINC01966, LOC100509620, ACTRT2, CASC16,
XAGE3, UCHL1, KATNBL1P3, CHST1, LRRC30, SNHG18, UBE2V1P13, SPAG6, RNA5SP96, TRIM53CP, DAOA-AS1, SLC6A13, TRBV7-7, RGPD1, CRABP1, RNU6-757P, RNA5SP152, TAFA3, SOD2, RNA5SP212, IQCJ, PPP1R1A, POLR3GP1, CASC6, IRX4,
MIR200B, TKTL2, MIR3149, HNRNPA3P14, GOLGA6B, MIR4753, SEC23A-AS1, OR52B4, MTND6P18, RNU6-790P, IQCF1, MIR5585, LINC02155, RPL23AP26, HS3ST6, KRTAP5-2, LRRC77P, LINC02191, OR4F6, RNU6-388P, ACR, PTPRT, FAM138E, OR7M1P, THSD7B,
RNU2-56P, MIR6880, LINC02016, OR52H1, RBMX2P1, RNU6-878P, MIMT1, HCG4P5, SMO, ARMH2, OR52E7P, RNU6-10P, POU4F1, IFNG, LINC02205, RMST, GPR152, LINC02499, HNRNPA1P64, NAV2-AS3, SIGLEC9, LINC00865, LINC01345, SDC4P, RNU6-1176P,
LINC02278, DUSP26, MIR339, MIR4733, PGM5P4-AS1, RNU6-335P, TRPC6P1, RNU7-48P, EBLN1, IFNL3, RNU6-577P, ACTL9, KRTAP5-9, PDZRN3, SIGLEC18P, MIR1225, RNU4ATAC11P, MIR6509, PRDM13, PHB2P1, MIR3139, MTCYBP12, LINC01640, GLUD1P6, OR51H1,
RNU6-786P, ALG3P1, LINC02360, KRTAP16-1, DPT, SLCO6A1, MOS, RNU2-62P, ACOXL-AS1, RNA5SP528, OR13G1, P4HA2-AS1, HNRNPA3P4, RNA5SP124, AKAIN1, CDX2, MYOD1, LINC01402, OR6C73P, NXPH1, LINC00656, OR4B1, MIPEPP2, OR2L8, SERPINI2,
ANOS1, TEKTL1, SPARC, PPIAP30, RNA5SP507, KCNJ1, RNU7-170P, RN7SL870P, RNU7-87P, ZNF582, CD48, RNU6-486P, MTCO2P7, MIR6868, RGS1, OR51A9P, OR5K2, RNA5SP278, MIR6822, MIR5008, RN7SKP225, RN7SL96P, MIR4486, PPFIA2, WNT1,
RNU6-380P, ELK1P1, OR11H13P, LINC02372, PRDM8, MIR3165, RNU6-108P, OR5AP1P, MTND3P22, ZNF630-AS1, HSD3BP4, RPL12P32, RNU7-140P, RNA5SP80, ADAMTS12, CHRM3-AS1, GNGT2, HMGCLL1, RNU6-798P, SNX18P27, RNU6-1010P, RNASE6, TBX5, RNU6-106P, ELOBP4,
ECEL1, KRTAP7-1, SNORD114-10, KRT2, DUOXA2, GPR32, RNU6-390P, ACKR4P1, OR11M1P, LY86, LINC01115, TBX22, LINC02365, HMGN1P9, CCND2, LINC02496, NAT8B, PDGFD, MAGEC3, MYOZ2, RN7SKP99, PRRT1B, MIR5194, RNU6-1316P, LINC00841,
GJE1, NPBWR2, RNU6-644P, RNU6-727P, MIR6870, SLAMF9, LINC02101, OR2A13P, HMGB1P23, GRAMD4P2, RNU7-21P, STX3, MTCO1P6, ANTXRLP1, MAGI2-AS2, LINC01916, DKK4, VN1R20P, RNU6-302P, ATP5PBP1, RNU1-133P, NPIPB8, RXFP3, KRTAP4-2, RNU6-45P,
DYNLL1P4, REG1A, GPC6, MMP2-AS1, IGHV3-52, CTSLP8, MTND2P19, RNU2-52P, PFN3, KRT17P4, MIR934, PROK1, LINC01167, CATSPER4, SRGAP2-AS1, LINC01884, COLEC10, FNDC10, CELF2-AS2, DUX4L18, RPS26P8, OR7E1P, ZNF285BP, RNA5SP159, OR4N2,
CARM1LP, YWHAZP8, SULT6B1, RPL12P36, SPDYE19P, SDCBP2P1, ACVR1C, IGLV3-4, RNU7-45P, OR9K2, CD24P2, GUCA2B, PPEF1-AS1, MEP1B, SERTM2, MIR3909, PTMAP4, LINC00254, CDO1, RPL22P4, LINC01790, MIR3662, SPANXN5, KLK3, LINC01400,
MIR627, PIRT, LINC01198, RNU7-12P, C11orf97, LINC01221, AKIRIN2P1, CATIP-AS1, MTND1P23, PRSS3P1, OPRPN, GOT2P1, LINC00929, LINC01353, PRB3, OR10B1P, HMGN1P28, LINC02329, POTEB3, IGKV1-9, MIR7155, SNRPGP19, RNU7-171P, PAGE1, FCF1P8,
MIR4531, DRAXINP1, RNU7-151P, MIR4489, OCSTAMP, TAGAP, RNU6-1051P, PEX5L-AS1, TMEM278, TRGV1, FAM89A, ASCL1, RNU6-1045P, MIR4797, ENTHD1, MIR936, KIAA1210, MTND3P10, RNU6-869P, RNU6-968P, FOLR3, LDC1P, CNN3P1, BNIP3P4, HOXD4,
RNU6-828P, PYCARD-AS1, GSTT4, RNA5SP226, MTCYBP13, HORMAD2-AS1, SNORA58B, SCEL, HNRNPCP8, DDX55P1, GRPEL2P2, HS3ST4, KISS1R, CD164L2, RN7SL475P, FGF16, CDYLP1, CFAP141, NBAT1, PDCL2P2, RNU6-902P, EIF2AP4, RNU6-731P, CRIP3, RNU6-85P,
MIR3925, REG1B, CEACAMP1, MIR3681HG, EML2-AS1, MTCO2P30, TRAF6, UBTFL5, NDUFA5P6, NEFMP1, TMEM196, HCRT, TOPAZ1, MIR4515, SULT4A1, C10orf105, IFNL1, VN1R71P, LINC00997, LINC02293, CTLA4, MTCO2P29, SNORD3J, GPHRP1, TBC1D3P7,
MAGEB17, FOXD4L1, RNU6-1336P, LTBP1, RN7SL252P, MIR6893, KLHL2P1, SNORA70D, FOLH1B, MS4A18, CHODL, PSMB11, DPPA5P4, CCL4, LINC02143, SPACA5, RNA5-8SP7, RNU6-1053P, PGLYRP4, POU1F1, RPS26P40, SLC34A1, CXCL12, OR5M7P, RPEP3,
SNRPCP3, MTND1P24, KRTAP10-2, KRT37, ABI3, PABPC5, IGKV2-10, SPAM1, MTND2P8, CYCSP8, TBX21, ZNF355P, HTR3D, MIR6867, CLSTN2-AS1, MYBPC1, NKAIN2, LILRA1, CLDN34, ZAN, C7orf57, FMO7P, TCP10L2, CCDC70, LINC00158,
LINC01587, CCR5, NMS, SOSTDC1, PRAMEF13, MIR548AT, RNU6-904P, DUTP7, ADORA2BP1, GRAP, OVCH2
